TGF-beta_human_A549 epithelial cells_GDS3710_ligand:250
Homo sapiens, Enrichr library Ligand Perturbations from GEO

Study: GDS3710
Set type: genes differentially expressed after treatment with a ligand
Resource: http://www.ncbi.nlm.nih.gov/geo/

Up-regulated or higher (389):
PIK3AP1, CNN3, LOC101929662, ACVR1, YIPF5, XKRX, HOXB-AS4, CCDC159, ADGRG1, SGMS1, ORAI2, APCDD1L, SERTAD1, SMAD7, CITED4, GATA3, RGL1, RHOBTB2, GRB10, KLHL26, SULF2, PMEPA1, PIERCE2, LOC100131347, ZNF641,
LINC00622, SMTN, EFNA3, UNC5CL, CA5A, PRRX2, LOC100510692, KCTD11, CCDC116, FAM47E, MMD, ID1, CRY1, SPTBN2, SORL1, NEURL1B, ABCG1, SOX8, TYMP, CDC42SE1, MT1X, SLC22A4, KCNN4, SGCA, SLC30A1,
SLCO5A1, CAPRIN2, LOC654841, STK38L, ANGPTL4, PRDM1, ST6GAL2, HOXC9, KLHL25, ENO3, TOM1, H2AB3, BMF, SAMD11, CSRNP1, VSIG10L, FRMD6-AS1, SPDL1, FGF2, ADAMTS15, ABCG8, P4HA3, LPAR5, VASN, HBBP1,
IL22RA1, LOC100128416, SHROOM2, SACK1G, PALM2AKAP2, LOC100505584, FAM177A1, RASGRP1, HOOK2, ACSL1, PROC, DACT2, GATAD2B, LOC100507507, YPEL2, ARHGAP4, MAF, MLXIP, MMP10, GFPT2, LOC158402, SMOX, TNFRSF11A, GNG13, ARRDC2,
LDLRAD4, SLC2A14, PEA15, RNF24, HES4, HCRTR1, LTA, TMC7, PHETA1, MEX3B, CHST3, SIPA1L2, GCM1, SUSD4, ATOSB, S1PR5, ANXA8, SIM2, RGPD8, MYOCD, SNORC, ZFP36, TP53INP2, LOC283278, DHRS3,
GRAP2, C1QTNF1-AS1, SAP30L-AS1, SV2A, IGFBP4, IL11, CCDC80, VDR, F3, ELFN1, GPR157, HOXD10, LBH, BAIAP2L1, FURIN, MT1F, FITM2, THBS1, LOC100288985, EFNA4, LFNG, PLEKHA7, CHST11, ELK3, TCN1,
WDR91, SLC29A1, SEMA4B, HMGN2P46, SLC2A1, GADD45B, NUAK1, DCBLD1, C3orf52, MCL1, SLC26A2, HOMER3, TSPAN12, TRIML2, ULK1, HSPB1, TCIM, PROK1, LINC00842, KDM7A, FRMD6, LOC100510640, P2RY2, EML1, HTR1D,
RAP1GAP2, SDC4, AFAP1, EYA2, MATN2, SSTR5-AS1, ARHGEF3, TUBA4A, UPP1, KDM6B, MT2A, SMURF2, KLF7, EPN2-AS1, EFNA1, TRIM47, LRIG3, OR7E14P, JUNB, ARHGEF18, ID3, BPGM, PNMA1, LOC100130417, DLC1,
SULT2B1, MTMR11, SLC35F2, PLAU, MIR181A2HG, JUN, IER3, PFKFB3, MAST3, DAAM1, SPECC1, COL1A1, SKIL, SNX30, HEY1, PLSCR3, SH2D4A, TNFRSF12A, AGPAT2, TANC2, GALNT10, MN1, RHOU, BCAR3, TNS1,
DNMT3B, FAM43A, BMP2, TSPAN14, CYP27C1, SEMA7A, TRABD2B, CYTH1, CDC42EP3, HOXD11, PLOD2, COL9A3, TUFT1, LOC643923, COL4A1, MYLK2, NHS, CCN2, FOXQ1, INAVA, TIPARP, SERTAD4-AS1, QPCT, THBD, DNM1P41,
AFMID, PRKAG2-AS1, CLIC3, VPS37B, DDX4, SIDT1, LINC00408, KRT80, LOC727820, TNFAIP8, ENO2, KHNYN, SNAI2, CXXC5, LOC100505971, LOC100505976, SNPH, MT1H, MAP7D1, PCED1B, LMO1, ARMH4, FSTL3, PPP1R3B, TNS4,
IER2, BMPR2, SLC25A37, HR, LOC100505820, PDLIM7, PLEK2, GAD1, VGLL3, AP4M1, TGFBR1, ELF4, TUBA4B, BOLA3-DT, PRKCD, SERTAD4, BHLHE40, SKI, OLFML2A, FST, RARA-AS1, ITPRIP, KLF10, BLOC1S2, LINC00312,
AHNAK2, PGM2L1, LINC01180, FHL2, FOSB, DNMT3L, MRAP2, DAPK2, LIPH, CCN1, CRIP2, IFFO2, PCDH1, BPIFB1, ANP32CP, LEFTY2, LSP1, ITGA2, LMCD1, CMTM3, ROPN1B, EPHB2, NCF2, SLC10A3, MIR23AHG,
HERPUD2, CTPS1, SPRING1, RAB31, MT1HL1, SERPINE1, PRRG4, GJA1, ACOX3, RHOD, HOOK3, NACC2, IER5L, MAP4K2, RND1, SOCS2, ZRANB2-AS1, TNFRSF1A, PLAUR, METRNL, KCNJ16, TMEM65, SPRY2, IL1RAP, LINC00623,
LITATS1, LRP4, LAMC2, PXDC1, LRRC8A, CHMP4C, TMEM92, PEAR1, KANK4, FLJ32255, EGOT, RCL1, ETS2, HMOX1, TUBA1A, LOC554207, PPP1R13L, EDAR, DDR1, LOC100128175, ZC3H12A, ZNF835, RAI14, EFCAB12, LARP6,
ADGRF4, GXYLT2, PREX1, LOC285095, SUSD6, APLP1, RASSF2, PLXNA2, SHISAL1, OTULINL, KIF27, JAZF1, PPP1R14C, SOX4

Down-regulated or lower (210):
CNKSR3, EHF, FOXA3, ELF3, UGCG, AHR, KCTD6, HEPACAM, SLC16A7, MTNR1A, HJURP, TTK, ARHGEF5, RASL12, ST8SIA4, DUSP5, IGFBP3, MIR30C2, PEG10, LOC100507273, PRAG1, KIT, TRPM2-AS, EHBP1, MIR205HG,
LINC01118, NAMPT, BIRC3, MYOZ1, GPR37, C1orf116, LOC102723927, KCNJ2, GULP1, KCNK5, DUSP4, LGSN, STEAP1, CXCL5, AVPI1, NR2F1, IGFBP1, IGHG3, AMOTL2, RMI2, RTP5, RBM24, GREP1, DQX1, CSDC2,
DNAJB4, CCR4, RORC, LOC100129648, RASSF10, LOC389332, PELI2, OR51E1, LOC100506019, ECT2, OSR1, TENT5A, MECOM, DGKD, CDC25B, CFAP97D1, LINC01347, FGA, SCNN1D, MAP2K6, TXNIP, VAV3, RASSF6, LINC00881, CCL20,
ISLR, ERICH3-AS1, GCLM, TGFBR2, LOC388820, TOB1, CEBPD, CXCL3, ADORA2B, CRYBB1, LOC101929172, CDKN2C, SAMD5, PDE3A, RNASE11, FOXC1, TPO, FAM117A, KRT36, MTMR4, PDK4, RUMY4, C10orf62, CPS1-IT1, AGTR1,
FAM111B, PIM3, LOC145837, STEAP2, HAO2, VPS13A-AS1, HOXB13, DAPK1, IL6R, DLEU1, PRAC2, CDK6, GRB14, CCR5, APOL5, ELANE, PER2, CT47A7, NDN, CAVIN2, RNF133, LINC00173, GOLGA6L6, TOX3, POU2AF3,
FBLN2, ZNF367, TMTC2, SLC40A1, LOC100507374, LOC157503, CXCL1, ANKRD20A9P, NRG2, NR2F2, LOC150051, STC2, MEIS2, ZNRF3, SERTAD2, LOC100505606, SPTSSB, BCL2L1, EVA1C, LOC389199, ABCC2, FAM3D, CALHM4, TRIM40, EXO1,
EID3, CDH13, GLCE, TM4SF20, LOC143188, ATP2B1, CD27, NR0B1, IFNA10, RBM20, SIRPD, OSGIN1, PDE7B, CABYR, C9orf152, LOC100288181, SDR9C7, DAPK1-IT1, GNAI1, WFDC5, SOX2, LOC100130278, NMRAL2P, MITF, LINC00473,
RHOV, IFIT1, KCNE4, DKKL1, NEIL3, RNF43, HMMR, TBC1D2, GPAT3, CABCOCO1, SLC35F4, BAAT, INHBB, DDIT4L, LINC01144, FBXL22, FOXA2, ANLN, CHIA, KIF18A, CDCA7, ARRB2, CPZ, ASPM, GCH1,
NCEH1, TRIM31, CTH, DNAH8, HHEX, LOC100289775, H1-1, GCNT3, BCL6, LOC100506802
